Gene set: RP11-195F19.9-ASO_G0230074_05-DEGs
Species: Homo sapiens
Database: Enrichr library FANTOM6 lncRNA KD DEGs
Set type: genes differentially expressed after knockdown, knockout, mutation or overexpression of the named gene
Resource: https://fantom.gsc.riken.jp/6/

Up-regulated or higher (900):
KIF17, FAM167B, F2RL1, SNHG12, ZNF106, SLFN12, LINC00664, FDXR, KLF11, THAP5, RAPGEF3, CABYR, ZNF583, YPEL2, ZNF528-AS1, DAB2IP, SLC7A6OS, PPM1D, ADIRF, PRDM10, LPIN3, MRPL49, CLTB, LTBR, HIP1R,
GPRC5A, SMG5, GNPDA1, PLEKHN1, PLP2, STAT5A, RRM2B, PRKAB1, SERTAD1, PRNP, FGD4, CCNG2, MKNK1, CDC20-DT, TNFRSF10A, STMN3, PUSL1, GPR157, SPATA20, IFIT2, PDCD6IP-DT, PPP1R13L, GDNF, SLC1A1, ZFAS1,
MAP1LC3B, RIGI, TSC22D3, PRICKLE3, IFI44, ZNF671, WHRN, LYPD3, TRIB3, IFIH1, BOLA3-DT, HDAC11, CCNB1IP1, ATP1B3, OLR1, BAG1, ANKRA2, ZNRF2, DTX3L, ZNF471, DNAJC6, MAPKBP1, ADCK5, LINC01732, BNIP3,
ACER2, DUBR, LRRN4CL, TMEM255B, CPT1A, CHPT1, EYA1, CCDC134, INKA2, TRIM66, MICB, LINC02432, PLK2, RAB3IL1, PRR5, RSPH3, UBAC2-AS1, CLCN2, TNFSF9, NPC1, ZNF567, ZNF702P, AIFM2, PLEKHG1, ADPRHL1,
ARRDC3, B3GNT5, SERPINB9, TMEM240, FBXO33, APOBEC3G, FZD5, RALGDS, CELSR1, C3orf18, LOC124904535, SEMA3B, SCNN1D, HES1, SPATA18, PELI1, FLCN, SOX4, DECR2, FAS, EML2-AS1, LRP11, RPAP2, POPDC1, SPIRE2,
ZNF493, THAP9, COXFA4L2, PTGES, FSTL3, UBR3, CDKN2C, CPNE2, P2RX7, RNF135, DDIT3, ZNF286A, ADAP2, B3GAT3, GPRC5B, NPB, ADORA2A, HTRA3, ZNF611, RPS6KA5, AEN, SLC25A30, ZNF823, PKP3, ZNF880,
TMEM192, SLC8B1, ALS2CL, SDCBP, TRIM39-RPP21, ABCB10, SGSH, ZNF621, RBM47, RNU4ATAC, EEIG2, COSMOC, TSSK3, MIR3188, E4F1, ERN1, ATP8B3, SOWAHC, ARVCF, UNKL, IBA57, ZNF793, OTULINL, MIR137HG, GRIK5,
LRP12, SGPP1, SECISBP2L, PPCDC, TRMO, TET2, PPARGC1A, CCDC121, BFSP1, SAT1, ISYNA1, RNF207, N4BP2L1, ZNF582, AP1S2, IFI35, PARP9, SLC35F2, EVA1C, PRDM8, SH3TC2, YDJC, ARRDC2, SGK3, TSC22D1,
ZNF468, CYP2R1, INKA2-AS1, TRMT2B, PTPRH, EIF4A2, ICOSLG, TBC1D2B, PARP14, IRX2, BTG1, SLC25A4, SH2D5, NRIP1, RN7SL521P, ATOSA, TCP11L1, MARVELD2, WNT3, SLC9B2, ZNF578, PSTPIP2, HSD17B14, CCDC68, SESN2,
TMEM26, ARHGAP27P1-BPTFP1-KPNA2P3, CILK1, CCL26, ADRB2, HSBP1L1, TOB1, BTG2, TNFAIP1, MREG, TNFAIP2, UNC93B1, MAFF, ROM1, ZNF786, ZNF442, PLEKHB2, RILPL2, FAM171B, TENT5A, ICAM1, CDKL1, TRIM65, SNORA13, GATD1,
TDG, ISG15, SYPL1, NFKBIZ, SNHG1, NSMF, OAS3, RPS6KA1, MEGF9, PRR5-ARHGAP8, IL15RA, ZNF713, PPP1R15A, TYMP, SNHG15, CHRNA5, ISCU, TYSND1, IP6K2, TEC, SH2D6, OLMALINC, CPEB2-DT, PHLDA3, PLEKHA8,
HSD3B7, MAB21L1, PLSCR4, CLDN23, IRF9, GPR19, MDK, TNFRSF14, TXLNA, CA5B, POLH, ZNF528, AHR, LRRK1, ISL1, CYTH3, ARMC7, IZUMO4, ZNF337, ZFAND2A, EPHA2, ZNF850, LINC01970, EFNB1, TMEM140,
KLF2, STX3, DLX2, TSPAN1, FOXO1, PARP10, BRF2, PRKD2, SLC43A3, DOCK9, SLC6A9, ZNF687-AS1, CDS2, LENG8-AS1, ZNF550, ZNF316, CLIC3, ISG20, TMEM64, AHNAK2, MAFB, GCLC, DENND6A, EEF1A2, RHPN2,
JAKMIP3, EPDR1, CAVIN2, TOR4A, ZNF235, IFIT1, TNS2, PPP3CC, WDR82, PIK3IP1, DORIP1, SLC30A1, CLDN7, ZNF517, PRKX, SUGCT, CPEB2, HSD17B2, DYRK1B, LOC100128398, HOXA6, LINC00662, MBOAT1, RAET1G, LRRC75B,
FAM220A, LOC124901151, PRELID3A, TMBIM1, NEU3, SLC27A4, KCTD2, SLC22A15, SGK1, CDC42EP2, SNN, PLXNB3, ITPKC, ALDH1A3, RRAGC, RBM43, ULK3, VMAC, ZDHHC8BP, RNASEL, CEP76, SNX33, PELI3, TCAIM, LOC105378663,
TUBB3, SFXN3, ARPP19, MSX1, ADAMTSL4, CLN8, NUAK1, EEA1, SYPL2, PRKCD, KIAA0040, BATF2, LINC01372, TMEM204, WHAMM, TES, BEND7, TAMALIN, LINC03011, RRAGB, ASNS, CSKMT, GATA2, PNRC1, BMP2,
CMKLR2, CCDC9B, LPAR2, ZNF30, ACTN1-DT, MMP15, RNF19B, GATAD1, S100A2, SLC49A3, IP6K3, SNHG25, WNT9A, SCML1, GPR85, RHOB, PCBD2, RBM24, NAPRT, MKNK2, RN7SKP11, CERT1, NOL3, PLEKHF1, HDIP1,
CDKN1C, HERC5, ARMC5, CDH24, HSPA1L, DDHD2, LNCTAM34A, OSER1-DT, SLC34A3, RNA5SP146, C1QTNF5, SLC12A7, IFNGR1, SNORD42B, RFK, MEGF6, LIMA1, STARD10, HLA-L, MELTF, RELT, TAP1, STX11, ANKRD53, FBN1-DT,
ATF3, DNAJB2, TSPAN10, STBD1, ZNF114, C6orf132, HS1BP3, MAPK11, DDIT4, RRAD, RNU1-18P, STOM, QPRT, LINC01679, ZNF558, ZNFX1, POGLUT1, ZNF701, HOTAIR, CD55, RASSF1, ZNF28, GLCCI1, ZNF195, ZBTB8A,
BBC3, PHLDA2, RHOD, DUSP3, HEXB, SLFN5, ZNF319, C17orf114, DDR1, SACK1H, SLC25A25, UCP2, MTA1-DT, RAB11FIP1, SLC25A45, CCDC126, ZFTA, OPLAH, AGAP11, ZNF689, BTG3, PIK3IP1-DT, COXFA4L3, LOC100288175, ZNF274,
ZNF677, PKD1L2, IRAK2, GADD45A, HSD17B11, NKX3-1, CLUH, SNORD12C, SDCBP2, MEDAG, RCOR2, RCBTB1, HLA-E, NBEAP2, MBP, NBEAL2, LOC644656, DEPP1, RENBP, TNFRSF10C, RASEF, CMTM3, AGO4, C1orf122, NFE2L1,
ANKRD16, RSAD2, STEAP1, JMJD1C-AS1, TINF2, LDAF1, ZNF625, EI24, AP3M2, RHBDD2, MIEF2, ABCB6, DCUN1D2, UPF3B, TIPE1, B3GNT8, RETREG3, TRAF4, TMEM38B, MDM2, SERINC5, SNHG20, MANEAL, ZNF790-AS1, IL15,
RMND5A, NEDD4L, SPIRE1, KIFC2, RNF227, B4GALNT1, LRATD1, PGF, LINC00863, DDX3Y, HES4, KDM8, DNASE1L1, THAP8, ENDOD1, DHX58, KIF21A, ZCCHC2, C10orf88, ZHX1-C8orf76, LRRC8E, DDB2, PTBP3, NUDT15, SLC16A5,
PAG1, MIR4664, PMAIP1, CDC14A, LRRC37B, LINC00960, FANCE, SNPH, MAPK6, C2orf74-DT, KLHL21, SERTAD4, HECA, LYN, TYMSOS, LOC154761, WDFY1, SUSD2, LATS2, MAMDC4, NIPSNAP3A, ZNF296, LRIF1, NEURL1B, LMTK2,
SYNM, MGAT4B, MIR3190, TMEM185B, SPAG1, TDRP, ZNF223, RETSAT, NAPB, TP53INP1, MIR191, TRIM35, FZD1, MAMDC2, DSP, CARD6, THSD1, PHETA1, ADCK2, SMCR8, PLK3, SSH3, FBXO32, ZNF276, FNTA,
CTH, ARHGAP8, PROCA1, FAM120AOS, RASSF2, XAF1, PRKAB2, SHFL, PARP12, KLHL24, MACO1, SRD5A3, JMJD1C, SPART, SLC3A2, STAT3, PIM2, SNX21, CDKN2B, RNF145, STAT4-AS1, CHST3, PIP4P2, ATP13A2, CNPPD1,
FAAP24, ZNF552, PLD6, CKB, LTBP3, EPHX1, SHROOM1, NIBAN1, ZNF860, ZNF211, HEXIM2, COMTD1, RHEBL1, CENPV, UNC5B-AS1, RIPOR1, OAS2, C3orf52, MX1, ZNF79, LINC01615, KCTD7, LBX2, ZNF600, LOC100130111,
LENG1, EIF4EBP3, PHF1, C1orf115, ZNF320, CABLES1, KIFC3, FGD6, ZNF425, MIR584, GRAMD4, NME3, BCL2L13, CNFN, TUSC2, INPP5E, CYP27C1, NMRAL2P, SMAGP, CSPG4, ADGRE2, LINC01619, PPTC7, TLCD2, NUPR1,
ANKRD37, WDR81, CMBL, LRRC57, GAS2L1, ZNF253, CCDC112, ZNF836, TP53I3, ADAMTS4, NACAD, EIF2S3, RAVER2, SLC26A11, SNORA57, ANO8, LPCAT1, ZC3HAV1L, NAGS, CDKN2AIP, PLXND1, HAGH, VILL, LRRN3, ZNF470,
SESN1, LYL1, SLC66A1, DENND6B, AJUBA, TMEM9B-AS1, CNNM3, YOD1, IFI30, ITSN2, ENDOG, RIT1, SNORD104, PSAT1, HCG27, DUSP4, SLC16A14, RUFY2, GM2A, TMEM238, CDKL2, GPER1, NUDT14, ATF5, ECEL1P2,
KDM6B, HARS2, LINC02762, JAG1, RASL11A, LGALS9, GAS5, PLCD3, PDGFA, JUP, POLM, HDHD3, MYORG, PIK3CD, CROCC, DEF6, PFKFB2, TTC12, LACC1, USP18, SLC66A3, TBXA2R, TNS2-AS1, SNHG7, PHLDB3,
TRIM47, ZC3H8, RESF1, CTDSP1, IRGQ, HELZ2, PTCHD4, UBE2D1, A4GALT, CCT6A2P, MIR320A, SNX16, CDYL2, BAIAP2L1, LRFN4, TNFRSF10A-DT, RPF2P1, CSRNP2, MMP19, KLF5, C17orf58, TMC7, CALHM5, GASK1B, PRXL2C,
DBNDD1, SAPCD2, ZFY, PLXNA2, ITPKB, RDH10, TRIM39, RNF149, CREBRF, KIF23-AS1, JAK2, EVI2A, LOC344967, PHF7, FN3K, TMEM87A, EPS8L2, LOC101928728, ZNF433-AS1, SPR, DGKA, ADAMTS7, FRMD8, ACBD5, PRR5L,
SFXN4, IFFO2, ABCA7, NCR3LG1, HSPB8, SP110, UBN1, LRRC58, LINC02021, EFNB2, FBXO6, S100A3, IFIT3, MAN1B1-DT, PMP22, APOL6, MAU2, HOXA3, ZFP28, UAP1L1, TCEA3, OSBP2, SENCR, ZFP14, MRI1,
RIPK1, KIAA0930, CDKN1B, ULBP1, NRP2, CYP51A1-AS1, ADAMTS5, NEU1, CCNG1, OTUD1, MFSD11, ZNF844, RTN4RL1, IPMK, SLC43A2, CES2, RPP25, TMEM65, RABGGTA, FBXO45, IGFBP6, UNC5B, UPF1, IRF2BP2, ZNF485,
NUDT19, LINC01291, OSBPL7, SLC35E3, SLC25A15, C21orf91, CPNE8, HSPB2, CRYZ, XKR8, STING1, NHSL3, PLPP2, FAM219B, ZNF219, FAM180A, IRF7, GET4, ZNF699, MCOLN1, STX7, RNF122, CACTIN-AS1, ELL3, SLC25A24

Down-regulated or lower (1179):
AAK1, ABAT, ABCC3, ABCC4, ABCD1, ABCF2, ABTB3, ACE, ACOT7, ACP6, ACSF2, ACSL4, ACSS3, ACTR3B, ADAM12, ADAMTS12, ADAMTS14, ADAMTSL1, ADARB1, ADAT2, ADCK1, ADCY3, ADCY6, ADGRB2, ADM,
AFTPH, AGO2, AGTPBP1, AHDC1, AIG1, AK4, AK5, AKAP7, AKR1C3, AKT1S1, ALG10, ALG14, ALKBH6, ALMS1, ALPK1, ANAPC1, ANGEL1, ANKRD35, ANO10, ANOS1, ANTXR1, ANXA11, AP1M1, APBB2, APOO,
ARF3, ARHGAP28, ARHGAP42, ARHGEF11, ARHGEF25, ARHGEF28, ARHGEF9, ARID2, ARL15, ARL3, ARL5AP3, ARMC9, ARMCX4, ARNT2, ASCC3, ASIC1, ASMTL, ATG10, ATG13, ATG16L1, ATG4C, ATG7, ATP6V0A1, ATP7A, ATP9B,
ATR, ATXN10, AUTS2, AVL9, AXL, B3GNT9, B4GAT1, B9D1, BACE1, BAZ2B, BBIP1, BBOF1, BBS1, BBS5, BBS9, BCAS3, BCAT1, BCKDHB, BCL9, BDH1, BEND3, BEX3, BHMT2, BIVM, BIVM-ERCC5,
BLOC1S5, BLOC1S5-TXNDC5, BMAL1, BMPER, BOLA1, BTBD19, BTBD9, BTD, BZW2, C12orf43, C1orf21, C1orf220, C1orf56, C1RL-AS1, C6orf120, CACHD1, CACNA1A, CACNA1C-IT2, CAMK1D, CAMTA1, CAND2, CAPN2, CAPS2, CAPZA1, CARF,
CASC2, CBLB, CBX7, CCDC102B, CCDC125, CCDC136, CCDC14, CCDC144BP, CCDC152, CCDC171, CCDC180, CCDC34, CCDC50, CCDC74A, CCDC91, CCDC93, CCL7, CCM2, CCN1, CCNE1, CD302, CDC14B, CDC26, CDC42BPB, CDC42EP5,
CDC5L, CDCA7L, CDH13, CDH2, CDK15, CDK5RAP1, CDK8, CDO1, CEMIP, CEMIP2, CENPK, CENPP, CENPU, CEP131, CEP83, CERS4, CFAP263, CFAP44, CFAP46, CFAP54, CFAP69, CHAF1B, CHCHD10, CHCHD6, CHD6,
CHMP2A, CHMP4B, CHRM3, CHST11, CHTF18, CIT, CLDN22, CLHC1, CLINT1, CLIP4, CLMP, CLN5, CLPTM1L, CLSTN3, CMYA5, CNTN3, COBLL1, COG2, COG3, COG5, COG6, COG7, COL12A1, COL14A1, COL23A1,
COL4A5, COL8A1, COLEC10, COLEC12, COMMD10, COPZ1, CORO6, CPEB4, CPED1, CPS1, CPXM1, CRADD, CS, CSPP1, CSRNP3, CSRP2, CSTF2, CSTPP1, CTBP2, CTHRC1, CTNNAL1, CTNNBL1, CUEDC2, CUL9, CWC27,
CXCL8, CYP4V2, CYP7B1, DAP, DCAF1, DCAF10, DCLK1, DDX10, DDX17, DECR1, DEK, DENND11, DENND1A, DENND2C, DERA, DERL1, DGCR6, DGUOK-AS1, DHODH, DHRS7B, DHX40, DIABLO, DIAPH2, DIO2, DIP2B,
DIRAS3, DIS3L2, DLG1, DMGDH, DMXL2, DNAAF4, DNAAF4-CCPG1, DNAH5, DNAJC11, DNAJC17, DNALI1, DNM3, DNMT3A, DNPH1, DOCK2, DOCK5, DOCK7, DOK6, DPCD, DPF1, DPF3, DPH2, DPH6, DPM2, DPM3,
DPP4, DPP4-DT, DRC9, DTD1, DTNA, DYNC1LI2, DYNC2H1, DYNLT5, DYRK4, E2F5, EBF1, EBNA1BP2, EDNRA, EEFSEC, EFHC1, EGFR, EGR1, EHBP1, EHD3, EIF4EBP1, EIF5B, ELOVL5, ELOVL6, ELP2, ELP4,
EMC6, EML1, EML4, EMSY, ENOX1, ENOX2, ENPP4, EOLA2-DT, EP400, EP400P1, EPB41L1, EPG5, EPHB1, EPHB2, ERAP1, ERCC6L2, ERGIC1, ERMAP, ERMARD, ERMP1, ERO1B, ETF1, ETFRF1, ETV4, EVL,
EXOC2, EXOC4, EXOC7, EXOG, EYA3, EYA4, F3, FAM117A, FAM135A, FAM161A, FAM20A, FAM221A, FAM228B, FAM229B, FAM234A, FANCB, FANCD2, FBH1, FBXL17, FBXL2, FBXL4, FBXO11, FBXO16, FBXO36, FBXO42,
FBXW4, FCHSD2, FEN1, FER, FER1L5, FERRY3, FGF13, FGF5, FGGY, FHL1, FIBIN, FIRRM, FKBP5, FLVCR1, FMN1, FMN2, FNDC10, FNDC3A, FNDC3B, FOCAD, FOXP2, FRA10AC1, FRS3, FSD1, FST,
FTO, FUBP3, FUT8, FUZ, FYCO1, FYN, G2E3, GALNT14, GALNT16, GALNT5, GALNT6, GAS6, GASK1A, GATB, GBE1, GDPD1, GDPD5, GEMIN5, GFRA1, GGT7, GLI1, GLRB, GMCL1, GMEB1, GNL1,
GNPNAT1, GOLGB1, GPALPP1, GPC6, GPHN, GPI, GPR137C, GPR155, GPR176, GPR39, GPSM3, GPX7, GREM2, GRIA1, GRIA4, GRIN2D, GRK5, GRTP1, GSTM2, GSTM4, GSTM5, GTF2E2, GVQW3, GYG2, H1-0,
H2BC12, HACE1, HACL1, HADH, HCFC1R1, HDAC4, HDAC8, HHIPL1, HIF3A, HIPK2, HLA-DPB2, HLA-K, HLTF, HMBOX1, HMBS, HMGA2, HNRNPR, HOTAIRM1, HPF1, HS2ST1, HS6ST1, HSPA5, HUNK, HUWE1, HYKK,
ICA1L, IFI27L1, IFT27, IFT38, IFT43, IFT46, IFT52, IFT74, IFT80, IFT81, IFT88, IFTAP, IGBP1, IGF2BP2, IL13RA2, IL4I1, IMMP2L, INPP4A, INPP5A, INSYN2B, INTS1, INTS6L, IPO8, IQCE, IQCH,
IRAK1BP1, ITGA1, ITGA2, ITGB5, ITPR2, JAKMIP2, JAM2, JAZF1, KALRN, KARS1, KCNMA1, KCNT2, KDM6A, KHDRBS3, KIAA1671, KIF9, KIRREL1, KIRREL3, KIT, KIZ, KLHDC3, KLHDC4, KLHL13, KLHL26, KLHL29,
KLHL5, KNL1, KNSTRN, KNTC1, KPNA3, KPNB1, KPTN, KRABD1, KRIT1, KRT8, KRTAP1-5, KRTAP2-3, KTN1, KYAT1, KYNU, L3MBTL1, LARP1, LARP4, LARS2, LCOR, LDB2, LEF1, LHPP, LIAT1, LIMCH1,
LINC00578, LINC00856, LINC01119, LINC01204, LINC01278, LINC02018, LINC02210, LMAN2L, LMBRD1, LMLN, LNPEP, LOC100130691, LOC100507053, LOC101927055, LOC105369187, LOC105373951, LOC105374836, LOC122539212, LOC124900254, LOC375196, LONP1, LONP2, LOXL1, LOXL2, LOXL4,
LPAR4, LPCAT3, LPP, LRBA, LRCH2, LRP1, LRRC27, LRRC28, LRRC32, LRRC49, LRRC8B, LRRCC1, LTBP2, LTV1, LYPD6, LYST, MACROH2A1, MACROH2A2, MAGED4, MAGEF1, MAGI2, MAGOH, MAML2, MAMLD1, MANSC1,
MAP2, MAP3K4, MAP7, MAPK8, MARK2, MAST2, MB21D2, MBNL2, MBTPS2, MC4R, MCM8, MCPH1, MDN1, ME3, MECOM, MECP2, MED12, MED13L, MED23, MEGF8, MELK, METTL15, METTL22, METTL2A, METTL2B,
METTL4, MFF, MGAT5, MGMT, MIAT, MID2, MINK1, MIPEP, MIPOL1, MIR138-1, MIR199A1, MIR31HG, MIR4458HG, MMACHC, MMP11, MNS1, MOK, MORN2, MOXD1, MPDZ, MPLKIP, MPP2, MPP4, MR1, MRE11,
MRPL14, MRPL16, MRPL3, MRPL46, MRRF, MSI2, MSRB2, MT1A, MT2A, MTBP, MTIF3, MTMR10, MTMR14, MTR, MTREX, MTX2, MYCBP, MYCBP2, MYEOV, MYH9, MYO10, MYO5A, MYO9B, MYOZ3, MYPN,
NAALADL1, NAB2, NACC1, NBAS, NBEA, NCAM2, NCAPG, NCKAP5-AS2, NDRG1, NDUFAF2, NDUFB8, NDUFV2, NEGR1, NEK1, NEK10, NEK11, NEK3, NEK4, NEK7, NEK9, NEURL4, NF1, NFASC, NFIA, NFIC,
NFS1, NHLRC2, NHS, NIF3L1, NINL, NIPBL, NIPSNAP1, NLGN2, NLGN4Y, NLRP1, NME5, NME7, NMRK1, NOC4L, NOS1AP, NOTCH3, NPHP1, NR2F2-AS1, NREP, NRGN, NSUN2, NUAK2, NUCKS1, NUDT2, NUDT6,
NUP155, NUP188, NUP62, NUP88, OCLN, OGT, OLFML2A, OSBPL8, OSCP1, OSGEP, OXCT1, OXNAD1, P3H1, PAAF1, PAFAH2, PAK2, PALLD, PALM2AKAP2, PALS2, PAN2, PARD3, PARD3B, PARD6G, PARP11, PASK,
PBLD, PBX3, PC, PCCB, PCNX2, PCOTH, PCSK5, PCSK9, PDE1C, PDE6D, PDE9A, PDK3, PDSS2, PDXDC1, PDXDC2P, PDXDC2P-NPIPB14P, PEX1, PEX13, PEX7, PFDN6, PFKM, PGAP3, PHACTR2, PHF21A, PHKB,
PI4KA, PIBF1, PICK1, PID1, PIERCE1, PIGG, PIGK, PIGN, PIGT, PIGU, PIK3C2B, PIKFYVE, PINX1, PJA1, PKP4, PLCG2, PLCL2, PLCXD3, PLEKHA4, PLEKHA6, PLGRKT, PLS1, PNKD, PNMA8A, PNPT1,
POLA1, POLA2, POLD1, POLD2, POLD3, POLR2I, POLR3A, POLR3G, POM121, POMGNT2, POMT2, PPA2, PPFIA3, PPP1R12A, PPP1R12B, PPP1R13B, PPP2CA, PPP2R2A, PPP2R3B, PPP2R5A, PPP2R5E, PPWD1, PRDX6, PRELID2, PRH1-TAS2R14,
PRICKLE2, PRKACB, PRKAR1B, PRKAR2B, PRKCA, PRKCE, PRKN, PRMT3, PROSER3, PRPF31, PRPF40A, PRR4, PRRG1, PRRT2, PRRT3, PRUNE2, PSD3, PSG1, PSG2, PSG4, PSG5, PSG6, PSG8, PSMC4, PTGIS,
PTGS2, PTK2B, PTPRD, PTPRG, PTPRK, PUDP, PXN, PXYLP1, QPCT, QTMAN, R3HDM2, RAB38, RAB6A, RABGAP1, RAD18, RAD23A, RAD50, RAD51C, RAD54L, RAI14, RALGAPA2, RANBP3, RAP2C-AS1, RAPGEF1, RARS1,
RARS2, RASAL2, RASGRP2, RB1, RBKS, RBMS2, RBMS3, RBPJ, RCAN2, RECK, REEP3, RFC1, RFT1, RFXANK, RGMB, RGS4, RGS5, RHBDD1, RHBDF2, RHOBTB2, RHOBTB3, RIDA, RIMS2, RIOX2, RNASEH2B,
RNF213, RNF24, RNLS, ROBO2, RPA1, RPAP1, RPGR, RPGRIP1L, RPL39L, RPP30, RPS11, RPS6KA3, RPS6KA6, RPS6KC1, RPSAP52, RPTOR, RPUSD2, RRP12, RSPO3, RSRC1, RTKN, RTTN, RUNX1T1, RUSF1, RYK,
SALL2, SAMD12, SAMD5, SARS2, SCAP, SCCPDH, SCD5, SCG5, SCN5A, SCN8A, SCOC-AS1, SCRN3, SCUBE2, SCYL2, SDF2L1, SDHAF3, SDK1, SEC16B, SEC31B, SEM1, SEMA3E, SENP3, SEPTIN9, SERP2, SERPINE1,
SETD3, SFI1, SGCD, SGIP1, SH3BP1, SH3GL1, SH3YL1, SHKBP1, SHLD1, SHMT1, SHQ1, SIKE1, SIL1, SIMC1, SKA2, SKIC2, SLAIN2, SLC12A2-DT, SLC14A1, SLC17A9, SLC22A17, SLC23A2, SLC25A14, SLC25A26, SLC25A43,
SLC26A10P, SLC2A10, SLC33A1, SLC35D4, SLC38A11, SLC38A4, SLC39A11, SLC4A8, SLC7A11, SLC7A14, SLC9A7, SLC9A9, SLC9D1, SLF1, SLX9, SMARCA2, SMCHD1, SMCO4, SMG6, SMG7, SMIM11, SMIM13, SMYD3, SNCA, SND1,
SNHG33, SNX1, SNX18, SNX24, SOS1, SOX7, SP4, SPACA9, SPATA24, SPATA6, SPATS2, SPECC1L, SPECC1L-ADORA2A, SPG11, SPICE1, SPIDR, SPPL3, SPRY4-AS1, SRGAP1, SRP54, SRPK2, SRSF9, SS18, SSBP2, SSR1,
ST20, ST20-MTHFS, ST3GAL2, ST6GALNAC3, ST6GALNAC5, ST7-OT4, STAM, STAM2, STAMBPL1, STAU2, STK24, STK33, STK39, STOML2, STRBP, STRN, STX8, STXBP6, SUCLG2-DT, SUCO, SUDS3, SUGP2, SUGT1P4-STRA6LP, SUGT1P4-STRA6LP-CCDC180, SUPT4H1,
SURF1, SV2A, SYMPK, SYNGR1, SYT1, SYT11, TAGLN3, TANGO6, TASP1, TBC1D19, TBC1D23, TBC1D32, TBC1D8, TBC1D8B, TBL1X, TCEA2, TCF20, TCTN2, TENM4, TFPT, THADA, THOC2, THRB, THYN1, TIMM10,
TLE3, TMEM107, TMEM126A, TMEM131L, TMEM134, TMEM158, TMEM161B-DT, TMEM168, TMEM200A, TMEM205, TMEM231, TMEM234, TMEM60, TMEM63A, TMEM67, TMEM9, TNC, TNFAIP8, TNFRSF11B, TNIK, TNPO3, TNS1, TP53BP1, TPTEP1, TRAK1,
TRAM2, TRAPPC12, TRAPPC14, TRAPPC9, TRERF1, TRHDE, TRIM55, TRIP12, TRIQK, TRO, TRPC1, TSPAN31, TTC27, TTC28, TTC7B, TTF1, TTI1, TTI2, TTL, TTLL1, TTLL5, TTLL7, TTTY14, TUBGCP3, UBE3B,
UBR1, UBR4, UBXN11, UBXN2B, UCK2, UGGT2, ULK2, ULK4, URM1, USP34, USP4, USP40, USP5, UST, UTP11, UTP15, UVRAG, VASH1, VAV2, VEGFC, VPS13B, VPS13D, VPS26C, VPS50, WASF1,
WASHC3, WDFY2, WDHD1, WDR18, WDR46, WDR54, WDR62, WDR70, WNT2, WSCD1, WWC1, WWC2, WWC3, WWOX, XPNPEP1, XYLT1, YAE1, YIF1B, YIPF3, ZC3H12B, ZC3H14, ZC3H3, ZC4H2, ZCCHC4, ZCCHC7,
ZDHHC1, ZEB1, ZFHX3-AS1, ZMAT2, ZMYM4, ZNF134, ZNF148, ZNF214, ZNF385D, ZNF41, ZNF444, ZNF496, ZNF566, ZNF575, ZNF629, ZNF662, ZNF70, ZNF711, ZNF736, ZNF749, ZNF76, ZNF852, ZNHIT1, ZRANB3, ZSCAN16,
ZSCAN18, ZSCAN23, ZSWIM6, ZZEF1
